Organism: Homo sapiens
Source: Enrichr library RNAseq Automatic GEO Signatures Human
Set type: genes differentially expressed between conditions of a GEO RNA-seq study

Up-regulated or higher (250):
AL513122.1, B3GALT2, USP24, NR3C2, FAM222A, MCC, GREB1, BLCAP, SORBS1, ABCC5, MUC20, PYGM, PDZRN3, CRIPTO3, CNST, PRKAB2, HSPA9P1, ACTR8, ITGA10, STAG3L4, AMZ2P1, FBLIM1, ZNF439, VEGFC, HRNR,
HEY2, DMD, CALCOCO2, HERC2P2, TESC, ZDBF2, DBT, DGAT2, LARP4P, MARCHF11, NDUFC1, TMEM38B, TRIM63, RYR2, PPM1K, BRINP2, PRPH2, CCDC141, NBAS, VPS13D, CAMK1G, ZNF506, ROBO1, ARHGEF10, MTIF3,
STXBP6, DNAJC18, ADA2, ZNF418, TSPYL5, MYZAP, NDUFA10, SLCO3A1, ZNF283, CYP2E1, ATP2A2, SLC45A4, FHIP1A, GPRASP2, VWDE, BCL6, ENPP5, RYK, ACACB, EPHA7, FAM218A, RASD2, COL11A2, TET2, KLHL3,
ESPNL, SAMTOR, FEZ1, GTF2IRD2B, SLC25A27, NUDT4, CHRM2, FBH1, NOAZFP, PDE7A, AKAP9, CPEB3, SLC1A2, PDK4, CENPQ, FAM110B, TFB1M, RABGEF1, CYTH1, NUDT4P2, ZNF585A, MYOM2, EIF1AY, FRMD5, CD1D,
DCAF11, ALDH5A1, NDUFS4, PER3, SV2C, TBC1D7, IRF6, STARD7, DGLUCY, CDCA7L, TSPAN9, TRIM61, MAPKAPK3, LLNLR-285B5.1, MEIS1, MT-ND2, ZNF471, CCDC93, GRK3, PACRG, PDE4D, ABC7-42404400C24.1, AFF1, PCDHAC2, IL6STP1,
HDAC9, PRKN, OGA, BMP7, PPP1R13B, ZNF204P, CDK18, MT-ND1, TMEM200C, ETFDH, PSD3, OTOGL, TNFAIP8, LNX2, PTDSS1, SDHAP1, CLGN, PCP4L1, KLHL7, HSPA2, VMA22, FBXO32, SNX19, SH3KBP1, COQ8A,
LMF1, FLG, ALDH6A1, RP11-141C7.2, PEG10, MRI1, ABCB4, RBFOX1, CCBE1, LMOD3, FBXW7, ADORA2B, SH3RF2, ESRRG, SGIP1, EFHC2, NDRG2, TSTD1, PIP5K1B, KLF15, VCAM1, LL0XNC01-221F2.2, NCOA4, MYO1H, KCTD7,
SUSD4, NNT, PTER, RD3L, LYNX1, CGNL1, MAPK14, UFSP2, NELFCD, FAM229B, RGPD2, PEBP4, MTND4P12, PKIA, SOHLH2, MB, USP30, TXLNGY, EEF1GP1, SLC2A4, PDPR, AREG, KANK1, CLCN3, LDAF1,
CEP70, IRX3, SLC2A11, ZNF717, CAPS2, PEX11A, CACNB2, PHKA2, CCDC146, ISCU, ASTN1, SLC41A1, SPNS3, MBOAT1, SLC4A4, NUDT4B, OBSCN, MTR, PLIN5, CERK, PPARA, HERC5, NDFIP2, BOD1L1, SUCLG2,
ADAMTS14, PDE4B, ZNF780B, FAM153A, BMS1P1, GJA5, ADHFE1, LNPEP, TMEM35A, ZNF132, PLPP7, TMEM163, ZNF44, SIRAL2, UBR4, SPHKAP, RP11-371A22.1, ANKRD24, HSDL2, RP11-366M4.11, CDC14B, RGPD1, LRRC37A4P, SGCA, STX16-NPEPL1

Down-regulated or lower (250):
AC011043.1, AC244489.1, ACTA1, ADAM12, ADAMTS8, ADAMTSL2, ADAMTSL4, ADARB1, ADGRA2, ADGRG1, AHR, ALDH3A2, AMH, ANKRD34C, ANKRD50, ANKRD52, ANO4, ANXA3, AQP10, ARHGDIA, ARID5A, ATP8A2, AUTS2, BGN, BMP1,
BZW2, C12orf75, C14orf132, CACNA1B, CALHM5, CASP4, CAVIN4, CCDC3, CCDC80, CD248, CD44, CDC42EP1, CDH11, CDO1, CEP120, CFH, CHRM3, CLDN6, CLMP, CLU, CNTNAP1, COBL, COL1A1, COL21A1, COL3A1,
COL5A2, COL6A2, CPXM1, CREB5, CSPG4, CSPG5, CTHRC1, CTSV, CUX2, DAAM2, DAP, DDAH1, DDR2, DERA, DHRS1, DIAPH3, DICER1, DNAH11, DPYSL3, DSEL, DYRK1B, EIF2AK3, EMILIN1, ENPP1, EPDR1,
EPPK1, EPS8, ERF, F2RL1, FABP5, FARP1, FBLN2, FGD1, FHL1, FILIP1L, FMOD, FNDC3B, FOXC1, FRMD6, FXYD5, GABRE, GALNT2, GALNT5, GAS2, GDF11, GLI2, GLIPR1, GLIPR2, GPM6B, GPR176,
GREP1, GYPC, H2BC12, H2BC15, H3C2, H4C3, H4C5, H4C8, HBEGF, HCG22, HGF, HLA-H, HMGA2, HOPX, HRH1, HSP90AB2P, HUNK, IGDCC4, IGF2, IGSF1, IL1R1, IL31RA, IRAK1, IRAK3, ITGA11,
ITGA4, ITGA8, ITPRIPL2, JAK2, KEL, KIF26A, KIRREL1, KLHL4, LAMC3, LFNG, LHFPL6, LINGO1, LRRC17, LRRC37A, LRRC55, LTBP4, LZTS1, MAN2B2, MAP2, MAPK8IP1, MARCHF1, MCUB, MGAT2, MGP, MMP24,
MMRN1, MTCL1, MXRA5, MXRA8, MYCN, MYRF, NBL1, NEK3, NFIX, NPIPA8, NTM, OLFML3, OSMR, PAPPA, PCDH18, PCOLCE, PFDN1, PHYHD1, PIEZO2, PLAC1, PLAT, PLCXD2, PLPPR4, PLS1, PLS3,
PNMA2, POMZP3, POSTN, PPDPF, PPP1R12C, PRRX1, PTGIR, PTGIS, PTGR1, PTGS2, PTPN13, PTPN21, RADIL, RBBP9, RCN1, RHOB, RIOX2, ROBO2, RP11-1070B7.1, RP11-1070B7.2, RP11-1070B7.3, RP11-350D17.3, RTL9, SCARA3, SCRG1,
SDC3, SDHAP3, SEMA3D, SEPTIN11, SEPTIN8, SERPINE2, SHISA3, SHROOM2, SIK1, SLC16A2, SLC35C1, SLC35F2, SLC47A1, SNTB1, SOCS2, SORBS3, SOX9, SPINK5, SRM, SRPX, SRPX2, STMN2, STMN3, STXBP5L, SYNDIG1,
SYT9, TAGLN2, TGFBI, THBS2, THBS3, TIAM2, TIMP1, TMCC3, TMEM178A, TMEM255A, TMEM43, TMEM47, TNC, TNFRSF10D, TNFRSF11B, TNS3, TTYH3, TUBB2B, UCK2, XRCC4, XXYLT1, YWHAH, ZCCHC12, ZNF469, ZNF503

Gene set: Repair Preclinical Noonan Cardiomyopathy GSE145348 1
Study: GSE145348
